# SRF KD MOUSE GSE1948 CREEDSID GENE 1156 DOWN

Organism: Mus musculus (genes given as human orthologs)
Source: ChEA3 benchmark signatures
Content: genes that go down after a single transcription factor is knocked out, knocked down or overexpressed (GEO study)

Genes (366):
CKS1B, COX7A2, SNRPG, G3BP2, GBX2, IPO5, SLC4A7, BTG2, ATP6V1E1, RANBP1, ANKZF1, PSMA5, NUP107, MICOS10, PSMA2, PPID, CAPZA1, EXOSC7, ANKRD10, BUD31, BSG, ATP6V0E2, VAMP8, ATP6V1G1, NDUFA9,
RAC1, PSAT1, QDPR, YWHAH, ID3, LAPTM4A, GOLM1, STIP1, ANXA3, ATP6V0D1, CLTA, KDM3A, EIF4A3, ACTB, PPP2R1B, ANP32B, SNRPD3, RHOB, PPP1CC, OGFR, ANXA2, ARL2BP, ATP6V0E1, ARF1, EIF3M,
ANXA5, CAPZB, SKAP2, ARFGAP2, SIDT2, SARNP, MRPL39, EED, ATOX1, MCL1, TPM4, BMP4, ABCE1, WLS, HNRNPA2B1, ZMAT3, HBEGF, PPP1R18, H3-3B, TDG, SOX11, PLIN2, UTP4, RNPS1, RAB7A,
MFGE8, RPS4XP3, BASP1, YBX3, SEPTIN7, NUTF2, JAGN1, ARPC3, UQCRH, ACTR3, MORF4L2, TMED2, MRPL18, ETF1, ORC6, SSR3, FKBP4, RBBP4, RBM8A, PNP, MRPL35, H2AX, ID1, GLRX3, GNAI3,
DHX16, HSPE1, JPT1, SPATS2, MS4A1, NEDD8, PHB2, S100A6, DMTN, KPNA2, MYL12B, SOX2, COX5B, PLP2, LUC7L3, COPS3, BIRC5, UBA2, ITGB1, NDUFV2, ATP5PO, FTH1, PA2G4, EMC8, CDC42SE1,
SNRPE, TOMM5, MDH2, COL4A1, BCAP31, PPIB, RAN, PGLS, POLR2D, EIF2S1, TMSB4X, APP, CLNS1A, POU5F1, CD24, NOCT, IGF2, RNF181, DSTN, POMP, HSPH1, SWI5, SDHD, ELOVL5, PMP22,
HINT1, CORO1C, SUCLG1, ACTG1, PSMB2, PTMA, UQCRB, MEST, VAPA, DTYMK, GLUL, CSTB, TAGLN, CKAP2, TIMM17A, SRSF3, GTPBP4, RRM2, SPARC, ATP1B3, ITM2B, VBP1, EIF4A1, PSMA7, DDX5,
UBE2N, NAE1, HSPA5, TM9SF2, TCF15, SNU13, MARCKSL1, PRPF38A, DCTN3, SLC25A4, S100A11, RBM3, ZFP42, NDUFB8, GLUD1, NR1I4, GSPT1, SSR2, ATP5IF1, S100A10, ANXA1, SFR1, PERP, NUP88, TIMM23,
AKR1A1, ASAH1, CCT4, ACTR2, EI24, UBR7, TOP1, PAWR, HSPD1, RBBP7, TMOD3, YWHAQ, VPS35, MARCHF5, UNC50, COG6, CCN2, PTP4A1, ATP5MK, PSMA6, PSMD14, GTF2E2, DPPA4, MAPK6, KLF5,
DYNLL1, PLK2, NOMO1, CLIC1, SENP3, CITED2, SLC2A1, KRT18, ERH, NPM1, CCNE1, CTSL, VMP1, HNRNPL, NHP2, CYB5A, NDUFA8, ATP5F1C, GNAS, CDK2AP1, YWHAZ, PCOLCE, XPO7, EMP1, ACTN1,
POLR1H, ACTG2, TCEA1, PNO1, ADSS2, MCM4, CD151, GNG5, PDHB, PSMD7, BANF1, SF3B6, BZW1, VPS29, TSC22D1, LSM4, LSM3, PEG3, GNB1, PRNP, CASP3, DLD, PRDX6, TGIF1, HMGN1,
MORF4L1, AP2M1, MYL12A, EIF4A2, COMMD6, RCN2, SINHCAF, CNBP, DCAF13, UBQLN1, HMGA2, CRIPT, POLR2G, ADH5, PSMC6, KPNB1, PCBP1, CDK4, CDC42, PKM, LGALS1, FRG1, TUBA1A, ST13, ATXN10,
RPL13A, JUND, CTNNA1, NOP10, DPY30, HIGD2A, HNRNPD, FLNB, EIF3C, RRAGA, PSMB5, ESD, SERPINH1, RPA1, CAPN2, GET3, CSRP2, TCEAL9, ACTA2, LDHA, BAX, BTF3, TOMM20, BLMH, SUGT1,
SRP14, SEC61G, PCNA, PSMA4, NDFIP1, SGIP1, BCL6B, PSMA3, MAD2L1, CD9, BEX4, MYADM, TMSB10, PSMD8, RMND5A, CDKN1C, ZRANB2, CCT3, PSPH, PSMB6, MDM2, F11R, CALM1, MPRIP, ID2,
DSCAML1, KRT8, SAT1, SEC13, LRRC59, NIP7, H3-3A, SUMO1, PRMT1, LSM7, CFDP1, RSL24D1, SET, TXNRD1, PHLDA3, BEX1
